Compound: cefepime
Species: Homo sapiens
Database: DSigDB
Evidence: expression signature from Connectivity Map microarrays

Down in HL60 cells (66):
SNORD84, NBPF12, GOLGA8B, ZC3H11A, CEP57, OTUD4, KMT2A, EIF4G1, TAF15, SART3, GTSE1, UBXN4, PLEKHA2, SMARCC1, MLEC, KIF5B, NUSAP1, DCAF16, PHF3, RSRC1, SPAG9, ATRX, ATP6V1G2-DDX39B, ELOA, TOP1,
WNK1, LOC441155, SMC3, CEP350, HTATSF1, TTC3P1, DCAF7, MAP4, CHD4, DDX17, ATXN7L3B, DDX24, ILF3, IQGAP1, AP3D1, TRIM14, ANKRD11, NBPF9, SZRD1, UBE2W, TTC3, BICD2, RBM25, NBPF10, MIS18BP1,
SETD2, CDC42BPA, KLF13, SF1, BLTP2, SCAF11, GOLGA8A, LYST, NBPF1, SRRM2, DDX39B, CCDC88A, PKP4, SON, GPATCH8, PPP1R10

Down in PC3 cells (6):
- BAX (BCL2 associated X, apoptosis regulator)
- CTSZ (cathepsin Z)
- HIRA (histone cell cycle regulator)
- NPM3 (nucleophosmin/nucleoplasmin 3)
- PPP3R1 (protein phosphatase 3 regulatory subunit B, alpha)
- RCC1 (regulator of chromosome condensation 1)
